# Condensin Promoters Prb Divergently GSE125147 1

Organism: Mus musculus
Source: Enrichr library RNAseq Automatic GEO Signatures Mouse
Set type: genes differentially expressed between conditions of a GEO RNA-seq study

Up-regulated or higher (250):
Rnf213, Swap70, Ddx47, Alg6, Ppp1r26, Lacc1, Adcy4, Gsr, Nsg1, Pnn, Smo, Tapbpl, Anks1b, H2ax, H3c6, H3c13, Sfpq, Tshz2, Dnmt1, Mcm3, Dnajc9, Cox6b2, Srrt, Baz1b, Hdgfl2,
Timeless, Arhgap24, Tspoap1, Mcm2, Nol12, Ankrd11, Rpl19-ps11, H2ac6, Morc4, Zbtb8a, Trpc6, Kif22, Slc7a13, Heph, AIM1, Hmgb2, Herc6, Atp10a, H4c14, Tbpl1, Hmgb3, Smim30, Apoe, H2ac15, Psrc1,
Rbm8a, Ppwd1, Antxr1, Lig1, Hnrnpa2b1, Zdhhc15, Gmds, Tipin, Helz2, Tgtp2, Lrrc8c, Smc1a, Cenpm, Iqgap3, H3f3a, Macroh2a2, H2ac13, Acin1, Ddx11, Cby1, Nup62, Tchp, Arhgap11a, Palm3, Rrm1,
Hnrnpab, Baz1a, Irak2, Iqgap2, Numa1, Gm9794, Parp14, Olfml2b, Ppargc1b, Slc16a7, Gtse1, Trim25, Raet1e, H1f4, Il11ra1, Cers4, Psip1, Chaf1a, Mthfd1l, Rbm3, Erf, Ano3, Fads2, Gm9762, Mdk,
Mcm6, Upf3a, Brd9, Slf2, H1f2, Crip1, Mmp14, H2bc18, Hes7, Stat1, Fnbp1l, Rab27b, Usp49, Gabra4, Incenp, Ptma, Chaf1b, Gadd45gip1, Anp32a, Ifitm3, H2ac21, Fosl1, Ift54, Mest, Brms1l,
Luc7l2, Nkd2, Zbtb8os, Hnrnpa1, Cdkn3, Gm5518, Phf11d, Nasp, Hvcn1, Tgfb1i1, Icam1, Lurap1l, Hdgfl3, Gm4617, Snrnp27, Phf23, Taf15, Hunk, Dtx3l, Ebp, Taf3, H2ac20, Mns1, Hmgn5, H2ac23,
Diaph3, Avpr1a, Ggnbp2, Hmgn3, Tut4, Rbmx2, Gbp3, Hap1, Sap30, Psme2, Btg2, Dcp2, Cgas, Slc43a1, Lgals3bp, Nnat, Fxyd6, Ucp2, H2-Q4, Uaca, Ccdc77, Eif2ak2, Rnf144a, Pml, Cbx6,
Erh, Gbp7, Tor3a, Ifit2, Isy1, Ndufaf2, Msh6, Fip1l1, Hoxb7, Prrg3, Parp1, Ptx3, H2ac11, Sorbs3, Anp32b, Polr2m, Polr1g, Stmn1, Ccdc34, Trim21, Polk, Tapbp, Jakmip2, Cntln, Reep2,
Siva1, Slc43a3, Gm42878, Fam81a, Stx11, Smarca2, Acbd6, Kcnq5, Hirip3, Ifit3b, Ano1, Tmem158, Cdk11b, Trp53i11, Pcsk6, Dcaf12l2, Idi1, Tap1, Cdk2, Pbx3, Kiz, Tmem101, H2-D1, Gm9531, Srsf4,
Tnfaip8, Tceal3, Tmco1, Slbp, Gm5641, Dtymk, Map3k6, Safb2, Gabpb2, Osbpl1a, Ifit3, Gapdh-ps16, Ebag9, Plac9, Cdca8, Srsf6, Ifi44, Gpatch4, Ung, Clec2d, Cdc26, Ncoa7, Ube2c, Stat2, Cwc25

Down-regulated or lower (250):
Xlr3a, Arsk, Ap4b1, Smpd1, Btbd1, Pyurf, Flii, Tnfsf18, Lox, RP23-145I16.3, Cemip, Gpt2, Glce, Atp5f1e, Cops8, Cox19, Ppm1f, Srprb, Ftl1, Asl, Gm7332, Rnf141, Nid1, Gm10171, Gm3375,
Scamp1, Slc30a4, Ano10, Chchd10, Vps26c, Rhob, Tnfrsf23, Lrrk2, Ppic, Jam3, Abca1, Lancl1, Polr3a, Mettl25, Ccnd1, Nup62cl, Fam199x, Svbp, Htra1, Ero1a, Apob, Pttg1ip, Lrrc41, Ypel5, Atp5f1c,
Elmod1, Gipc1, Pcdhga7, Gm28042, Ank2, Loxl2, Slc30a7, Aprt, Ireb2, Sparc, Rgs4, Alg2, Atp6v1a, Cib1, Edil3, Snap47, Twf1, Thbs1, Stom, Itgb1bp1, AI464131, Sec23a, Gm4294, Ctsb, Ndrg4,
Ncbp2as2, Tmem141, Tcim, Slc2a13, Sec61a2, Ahnak, Pofut2, Cfap418, Rabac1, Lrrc58, Rps6kc1, Gm10221, Crabp2, Ikbkg, Anxa2, Rab2a, Copz1, L2hgdh, Cog5, Ndufa6, Commd7, Cdkn2b, Bphl, Ap2s1, Gadd45a,
Atp6ap1, Tcaim, Zfyve16, Pi4kb, Ncoa4, Hps3, Tinagl1, Cog3, Gjb3, Timm10b, Chid1, Edem3, Sla, Slc25a39, Snca, Uchl3, 2810047C21Rik1, Gm28635, Slc1a4, Lama2, Krt19, Tpgs2, Glo1, Crls1, Klhl13,
Thsd7a, Pink1, Rps16-ps2, Gm14308, Asah1, Nox4, Usp38, Zmym2, Kpna4, Nsun3, Hexa, Rpl15-ps3, Plin3, Nupr1, Hebp2, Eri3, Cpne8, Tmem167b, Slc25a1, Gm12161, Actr10, Gm14387, Mrpl28, Plin2, Serpinb6b,
Rab5b, P3h1, P4ha1, Pacs2, Ttyh2, Itgbl1, Chmp1a, Rab43, Idi1-ps1, Hacd3, Wwp2, BC002163, Kpna1, Gpbp1l1, Dcn, Pgm3, Zfp870, Gde1, Tsc22d1, Fabp3, Atg4b, Plpp2, Xpot, Tmx3, Diablo,
Rcn1, Hsd17b10, Gng5, Itfg1, Rmc1, Gns, Stxbp4, Tmed7, Ndufb5, Cmas, Hspb1, Trim35, Secisbp2l, Lta4h, Kidins220, Klhl9, Cox7a2l, Gdpd1, Dcaf15, Ifi202b, Stam2, Ngly1, Rplp2, Slc25a44, Tcp11l2,
Bnip3l, Pcsk5, Ogt, Gm3362, Tmub2, Apba3, Golph3, Rnf11, Atg12, Gm8113, Rpl37a, Sprr2k, Ece1, Cdk6, Mpp1, Ctsd, Txnip, Copg2, Abhd17a, Sec22b, Cst3, Iah1, Klc4, Ppp2r5b, Arrdc4,
Rpl37rt, Tubb2a, Tmem50a, Pik3c2a, Mvp, Ak4, Abhd5, Arg1, Skp1, Zdhhc1, Gm29397, Wdr7, Maoa, Apip, Atp9a, Scamp5, Mgst3, Gpr108, Ykt6, Sgtb, Impact, Ndufa7, Uqcrc1, Cldn1, Kpna2-ps

Study: GSE125147
